# FCGR1B

Organism: Homo sapiens
Source: Enrichr library LINCS L1000 CRISPR KO Consensus Sigs
Set type: genes differentially expressed after knockdown, knockout, mutation or overexpression of the named gene
Resource: https://maayanlab.cloud/sigcom-lincs/#/Download

Up-regulated or higher (243):
ABCC3 ABCC4 ABCC5 ABHD3 ACSL3 ADAM8 ADGRF5 AGRN ALCAM AMIGO2 ANOS1 ANXA2 APOBEC3B APOBEC3G AQP3 ARHGAP6 ARHGDIB ATP6AP1 BCAP31 BCAS1 BDNF BIRC2 BTG3 C3 CA2
CALR CAPG CASP10 CCR1 CD320 CD86 CD9 CDH2 CDK2AP2 CDKN1A CDKN2C CETN2 CFB CKB CLDN10 CLIC3 CLU COL4A5 COL5A2 COMT COQ10B CORO1B COX7B CRIM1 CSRP1
CST6 CSTA CTNNAL1 CTSH CTSL CTSW CX3CR1 CXADR CYBB CYBRD1 CYC1 CYCS CYP4B1 DBI DEFB1 DHRS2 DIPK1A DKK1 DNAJB6 ENC1 ENOPH1 EPB41L1 EVI2A F13A1 FCER1G
FGFR3 FMR1 FN1 FNDC3B FOLR1 FOXC1 FTH1 G6PD GABRE GATM GGT1 GJA1 GLB1 GLIPR1 GMFG GNAS GPR137B GPRC5A GPRC5C GPSM3 GRN GSDME GSTO1 GTF2B HHEX
HK2 HLA-DMB HLA-DQA1 HNMT HOPX IFI30 IFI44L IFIT1 IFIT2 IFIT3 IL13RA1 IL1R1 ISG15 ISYNA1 KAZN KCNJ15 KCNJ16 KIF14 KRT17 KRT18 KRT7 L1CAM LAMA5 LARP6 LDOC1
LGALS1 LGALS2 LGALS3 LIMCH1 LITAF LPAR1 LRP4 LRRC17 LY6E LY86 LYPD1 MAFB MAOA MAST4 MATN2 MBOAT7 MICAL2 MICALL1 MNAT1 MNDA MRPL49 MS4A6A NACC2 NKX3-1 NNMT
NPC2 NPTX1 NPY1R NR2F1 NR2F2 NRGN NSDHL NXN OAS1 PBX3 PCCB PDGFD PDIA4 PDP1 PDZD8 PHLDA2 PLA1A PLAAT3 PLAAT4 PLAC8 PLAT PLAU PLAUR PLIN3 PLK2
PMP22 POSTN PPARG PPFIBP2 PRSS21 PRSS8 PSCA PTK2 QKI QPRT RAP1GAP RAPGEF3 RGS4 RNASE6 RNF167 RNF19B RNH1 RPA3 S100A2 S100A4 SAT1 SC5D SCD SCPEP1 SCRIB
SEMA3F SERPINA1 SGMS1 SIX1 SLC10A3 SLC22A4 SLC34A2 SLC35F2 SLC39A4 SLC52A2 SMAD6 SMARCD3 SOAT1 SPINK1 SUPV3L1 TCEAL9 TCTA TFPI TGFA TGFBI TGM2 THBD THEM6 TIMP1 TMED5
TMEM126B TMEM184B TMEM41B TNFSF10 TNFSF13 TPP1 TXNDC9 UCP2 UPK1B UTP14A VAMP7 VAMP8 WWC1 YAP1 YTHDF1 YWHAB ZNF185 ZNF580

Down-regulated or lower (241):
RARRES2, C1R, ETS2, MGP, ATP11B, ABCB1, IL1R2, NCOA2, POLR3G, XK, AOC1, MT1M, XPO1, TCF12, TBC1D31, MTERF3, DCAF8, GEM, TSC22D1, SPON2, AZGP1, CDC42EP3, SLC1A1, TSPAN7, TPD52L1,
IGFBP2, AMPD1, XPO7, CLPX, LGALS4, GSTA4, GSTA1, CLCA1, EGR3, PHKA1, PAM, C2CD5, TUBA1A, RNPS1, ANGPTL2, SIAH2, TFF3, UGT2B17, MYBL1, GAS1, HNRNPH3, LRRC40, ARMCX1, GYPC, ETFB,
ISL1, ANP32E, MSL1, ZSCAN18, ALDOB, COPS7A, KLHL41, DLST, MAN1A1, B4GALT6, MOXD1, TCF4, DMTF1, AIDA, VNN1, ATP1A1, MMP3, CENPE, XYLT1, SFRP1, ROPN1B, PRSS3, IVNS1ABP, CEACAM5, ADH1B,
ZNF423, MINDY3, LUC7L3, PSAP, RNF144A, RGCC, COQ8A, CDC20, L1TD1, FANCL, KRT5, STAT1, SPINK4, PPM1B, TCN1, PRG2, SRD5A1, AEBP1, NFYB, STMN2, ATP6V1B2, COL6A2, RCAN1, SERPINB5, IL32,
P4HB, PKP1, POU4F1, ABCB4, CXCL12, PIP5K1B, TAF15, GNPTAB, LEF1, TBC1D16, CTSZ, PELI1, UGT2B15, NOVA1, ENO2, LUM, PWP1, LY6D, PDLIM2, MAP7, MFAP2, IL13RA2, RTN2, PTPRZ1, CD59,
SLC6A15, HSD17B2, CXCL5, GRAMD4, ALDH1A1, LSM5, MCL1, VPS13C, CCN2, PCSK1, ROBO1, TFF1, TSPYL5, RECK, ZFP36L2, HIPK1, FBN1, LMO4, TMEM45A, GSN, ESR1, PERP, PLTP, ABCA5, NBPF10,
WNK1, NDN, CD200, PTCH1, NDUFA5, SRSF1, BEX1, PDE4B, PRKDC, DEPP1, PLCB4, BCLAF1, APOD, PTHLH, NES, INSM1, ACADM, RAD51AP1, MED13L, ALDH2, PDAP1, CHGB, NUDT11, OLFM4, ZNF589,
SIK1, TXNIP, CALB1, KCNS3, FAR2, KRT19, KLF10, CHTOP, USP24, RAD23B, MYH2, NR0B1, SCG2, REV3L, HMGB2, MCOLN1, DEFA5, EIF5, PLCB1, P2RY14, DSC3, KRT15, MYB, NAP1L3, DUSP1,
CXCL6, RBP1, KCTD3, FAP, DERL1, CEP68, PRKD3, KRT14, PLCL2, CHRDL1, STK10, TNFRSF11B, TMEFF1, SLC25A14, ZFAND5, CHEK1, TSPAN13, OAZ2, MSRB2, KIF1B, MARCKS, GPM6B, ZW10, BCL2A1, ZNF107,
SI, SACS, ODC1, CA12, LPIN1, ZMIZ1, FBXO11, CDH17, AKT3, FHL1, PROM1, MUC2, ME2, SLC39A14, DSG3, YTHDC2
